BRD-K09537769_-666_ASC_24.0_h_10.0_um
Homo sapiens, Harmonizome dataset LINCS L1000 CMAP Signatures of Differentially Expressed Genes for Small Molecules

Set type: small molecule perturbation
Association: gene-small molecule associations by differential expression of gene following small molecule perturbation
Measurement: gene expression by L1000 assay

Increased expression (32):
1060P11.3, ANPEP, CD74, CFD, CHN1, CLC, CPA3, FABP6, FAM117A, FCER1A, FGFR3, GATA3, GREM1, H3-3B, HLA-B, HSPA4, ISYNA1, KRT18, LIMCH1, MAN1A1, MDK, MGP, MYBL1, NIBAN1, PRKAR2B,
S100A9, SPINT1, SPRED2, TGOLN2, TMT1A, TRIM2, WNT5A

Decreased expression (25):
HSPD1, LYPLA1, CPS1, RPS11, GBP1, NAMPT, CP, AK1, CDA, EFNB2, ANXA5, ME1, PLOD2, HLA-DMB, COL5A2, TMEM176B, NRIP1, LGALS8, C1QA, ANK3, SLC16A1, RGS1, YWHAE, HSPE1, ABCA8
